Organism: Homo sapiens
Source: Harmonizome dataset CMAP Signatures of Differentially Expressed Genes for Small Molecules
Set type: small molecule perturbation
Association: gene-small molecule associations by differential expression of gene following small molecule perturbation
Measurement: gene expression by microarray

Increased expression (98):
IGF2BP2, RBPMS, SPRR1B, COX6A2, NF2, NCOR2, MAG, AKT3, CYP3A43, BIK, LAMB4, LINC03124, CCDC106, CASP10, TGFBR1, GUK1, IQCC, H3C8, KYNU, ZFHX3, SHB, EIF1AY, CYB561, LMF1, CRTC1,
PRICKLE3, FLJ11292, CEMIP2, MTSS2, CCL23, GAL3ST4, ZNF205, AFDN, RGS3, TLR8, IL6ST, FBXL18, SIPA1L3, ZNF34, MBL1P, CYP2B7P, LDLR, FAM107A, PCGF3, LHX1, FN1, SMPX, ZFPL1, CHRNB2, PGAP3,
GPR137, GALNT10, PTCRA, BAZ2A, HTR4, ACSM1, DAGLA, SULT4A1, PRRG2, CTNND1, SEZ6L2, SMARCA2, RALGPS1, CORO1B, SIRT3, FTCD, FGFR2, NPPA, OLIG2, CD58, SPTLC2, ATXN2L, IL27RA, PORCN, PCDHA5,
MYL10, KCNAB3, NRCAM, CGA, ARHGAP28, PAX7, C2, C8A, ZNF185, COL4A3, PPARD, GCNT2, GNB1L, COBLL1, PHYHIP, MAPK8IP3, NOL3, SLC6A6, CYFIP2, KANK1, TMT1A, SLC20A2, ALDH3B1

Decreased expression (99):
ADM, ADTRP, AGO4, ALKBH4, ANKFY1, ANXA2P2, ARSB, ASH1L, AXIN1, BAHD1, BHLHE41, C1orf54, CA5BP1, CAPN15, CD82, CDR2L, CENPT, CLCN5, DDB2, DDN, DDX60, DENND2D, DKK2, ECSIT, EEF1AKMT3,
EPHX1, EXD3, FAM163A, FEM1C, FHOD1, FUT8, GALNT6, GNA12, GNG7, GSTCD, H2BC6, HDAC5, HDHD3, HYMAI, INF2, KIFBP, KLF10, KLHL26, KRCC1, L2HGDH, LAIR2, LAX1, LRFN4, LRPAP1, LTBP2,
LZTR1, MKS1, MTA2, MTHFSD, NBEAL2, NCS1, NSD3, NTSR1, OR7E156P, PADI1, PBX3, PDPR, PIAS3, PJA1, PLEKHJ1, PLEKHM2, PLS1, PPP1R3C, PTPN4, RAB3A, RAB3IL1, RABL6, RECQL4, RNF122, RPP25,
SEMA4D, SLC12A9, SLC22A5, SLC35E3, SLC44A1, SMARCAL1, SNX16, SUOX, TAB1, TET3, TLR1, TMEM134, TMEM209, TNFSF13, TPK1, TRPV1, TRPV2, TTPAL, TUBA3C, YY2, ZBTB10, ZDHHC14, ZNF276, ZNF696

Gene list: pinacidil-2406
